# CPC011 VCAP 6H-oxymetholone-10.0

Organism: Homo sapiens
Source: Enrichr library LINCS L1000 Chem Pert
Set type: genes differentially expressed after treatment with a drug or compound
Resource: https://clue.io/

Up-regulated or higher (30):
- NPAS2 (neuronal PAS domain protein 2)
- RGS5 (regulator of G protein signaling 5)
- GPD2 (glycerol-3-phosphate dehydrogenase 2)
- KBTBD2 (kelch repeat and BTB domain containing 2)
- KNOP1 (lysine rich nucleolar protein 1)
- ARFIP1 (ARF interacting protein 1)
- PTPN12 (protein tyrosine phosphatase non-receptor type 12)
- HLA-F-AS1 (HLA-F antisense RNA 1)
- CRCT1 (cysteine rich C-terminal 1)
- EDEM3 (ER degradation enhancing alpha-mannosidase like protein 3)
- FRZB (frizzled related protein)
- PRDX6 (peroxiredoxin 6)
- HLA-DRA (major histocompatibility complex, class II, DR alpha)
- EHD2 (EH domain containing 2)
- ATAD2 (ATPase family AAA domain containing 2)
- ATF7IP (activating transcription factor 7 interacting protein)
- APMAP (adipocyte plasma membrane associated protein)
- CUL5 (cullin 5)
- AMDHD2 (amidohydrolase domain containing 2)
- ATP11B (ATPase phospholipid transporting 11B (putative))
- BBIP1 (BBSome interacting protein 1)
- GSTZ1 (glutathione S-transferase zeta 1)
- B9D2 (B9 domain containing 2)
- DRAM1 (DNA damage regulated autophagy modulator 1)
- EDA2R (ectodysplasin A2 receptor)
- ADCY9 (adenylate cyclase 9)
- LSM14A (LSM14A mRNA processing body assembly factor)
- DPY19L2P2 (DPY19L2 pseudogene 2)
- RENBP (renin binding protein)
- APOA1 (apolipoprotein A1)

Down-regulated or lower (19):
AKT1, ANK2, ATP8B2, AURKA, CHRNA2, CLK4, G6PC2, GPER1, HTR4, JADE2, LINC01565, PIK3R3, PLEKHH3, PPP1CA, SLC25A46, SMNDC1, ZNF783, ZNHIT2, ZNHIT6
